Organism: Mus musculus
Source: Enrichr library HDSigDB Mouse 2021
Set type: gene signatures collected for Huntington's disease research
Resource: https://www.hdinhd.org/

Genes (560):
Dmrta2, Lrrn3, Nrcam, Spag1, Gata2, Dennd5b, Tlx2, Ntn3, Chst2, Sema6a, Ybx2, Brsk2, Cbfa2t3, Cpt1a, Aff2, Spc24, Ndrg2, Malt1, Rasgrf2, Mapk15, Spata6, Hrh2, Enc1, Ank1, Lypd6,
Col17a1, Ccdc88a, Adcy1, Srgap2, Plxnd1, Atp11a, Mast1, Shank2, Tiam2, Lzts1, Sohlh2, Cnksr3, Itgam, Ocln, Rbl1, Rimbp3, Angpt2, Synj2, Pcdhb1, Pxylp1, Chrd, Nav2, Senp7, Sacs, Pomk,
Dnmt3a, Hsdl2, Ptch1, Plppr4, Wee1, Rad52, Lin7a, Msmp, Ldb2, Eno3, Pcdhb16, Trib2, Samd11, Akap9, Cntf, Satb2, Phlda1, Gdap1, Reps1, Zc3h12b, Tmc7, Glis3, Rnf112, Efnb2, Slc22a23,
Lpar2, Rbmx, Ly6g5c, Flrt2, Cenpf, Neurl3, Plppr3, Dab1, Cnih2, Spmip1, Col9a3, Agap2, Chml, Rgs17, Ect2l, Ccdc121rt2, Wnt8b, Clcn2, Espn, Elfn1, Clec3b, Vwa3b, Eml1, Wdfy2, Rad54b,
Srgap1, Kcnh5, Plk5, Cfap300, Kat2b, Tmc4, Nr4a3, Grb10, Plxnb3, Kcnj2, Wdr17, Fbxl16, Arhgef9, Timeless, Adamts19, Dnah9, Ccdc30, Cpxm1, Lrrcc1, Hdac9, Sema5a, Zdbf2, Eras, Slc12a7, Cavin4,
Grin2a, Mtmr4, Rbmxl1, Ncoa2, Gabrb2, Spire2, Fzd7, Pde6c, Pald1, Ankrd53, Pcdha3, Syndig1, Kif1b, Sipa1l2, Kazn, Adora2b, Ttc9, Hunk, Smpdl3a, Parp11, Coro2b, Maml3, Tnni3, Sfxn5, Iqcn,
Xrcc2, Fem1c, Prom1, Usp6nl, Slf1, Slc25a29, Fmnl2, Gm773, Gab1, Fgfr1, Lgi1, Cdh24, Sema4d, Mark1, Arhgap12, Kcna3, Stx16, Rbfox1, Otog, Scn2b, Rnf152, Ankrd65, Prss33, Dhfr, Arc,
Sema4a, Eomes, Arnt2, Caskin1, Radil, Cracd, Tnrc6a, Klhl23, Eps8, Sik1, Il17re, Lifr, Mtarc1, Lsr, Slc60a1, Ttll6, Maf, Stag3, Mtcl3, Lef1, Ccne2, Synj1, Adam23, Rbm20, Dpf3,
Trim71, Lrrc34, Gstt2, Tvp23a, Mtcl1, Zhx2, Lmo2, Dnmbp, Cacna2d1, Oas3, Slc18a1, Cd37, Pidd1, Slf2, Ubd, Kcnip1, Map3k1, Atp13a5, Spire1, Fndc11, Ptprg, Frmd3, Hes2, Caprin2, Kmt2c,
Whamm, Apba2, Actn2, Carmil1, Tox, Kntc1, Pcdh8, Phf21b, Map3k8, Cps1, Garnl3, Psd3, Spry2, Proca1, Hdc, Plce1, Iglon5, Epb41l4a, Lmf1, Tssk4, Fryl, Prex2, Pde2a, Kirrel2, Plcd3,
Dach1, Ppfia2, Slc26a1, Ccp110, Sh3bp5, Dock4, Zkscan7, Kif5c, Fam78b, Ankrd6, Cd9, Scn11a, Kcna6, Peli2, Nek6, Clvs2, Bricd5, Adamts10, Paxbp1, Egln3, Gse1, Shtn1, Zfp57, Igsf9b, Olfm2,
Dusp4, Homer2, Apba1, Map1b, Hapln4, Dbndd1, Rasgrp2, Cyfip2, Pcdha6, Alg10, Apc, Cysrt1, Ptprh, Fsd1l, Auts2, Fam124a, Ldlrad3, Ranbp2, Arl14epl, Sh3tc2, Aass, Slc6a16, Gpr61, Lnx1, Txnrd2,
Filip1, Pde10a, Rsph10b, Pcdhga12, Ubxn10, Efr3b, Ropn1, Lhx2, Runx1t1, Zgrf1, Gykl1, Cep126, Fzd4, Pcdhb18, Atp8b3, Pinlyp, Gpr153, Fut9, Ahrr, Tmeff1, Ipo9, Edar, Pcsk5, Pdp1, Nanos1,
Asap1, Comt, Cep162, Bhlhe22, Pcdha5, Bend4, Efs, Inka2, Grin2b, Disp2, Tacr2, Spata46, Celf4, Slc43a3, Polq, Kdr, Npb, Fgf22, Axin2, Nfib, Lrrc19, Castor2, Snhg5, Cbln3, Itk,
Egfr, Begain, Nckap5, Nlgn1, Trim36, Zfp2, Gdf9, Pitpnc1, Il17rb, Lrrc56, Adamts4, Pak6, Kcna2, Arhgap21, Scart1, Bicd1, Amh, Gpc2, Spink5, Dmbt1, Ccdc88c, Nek10, Lrrc24, Rnf19a, Zdhhc11,
Rgr, Ap3b2, Foxd4, Lpcat2, Pacsin3, Spry4, Atad5, Atp9a, Dll1, Otud3, Ildr2, Pcdha11, Asprv1, Stard9, Kcnd1, Sall3, Snn, Fam229a, Brca1, Cdc42bpg, Dnase1l2, Duox2, Cntnap3, Dclk1, Bach2,
Brca2, Chpt1, Myo5c, Dync2h1, Tiam1, Tnik, Fam184b, Emx1, Dapk2, Socs6, Atp2a1, Hpcal4, Zbtb20, Prkce, Ahcyl2, Aspa, Selenov, Neto2, Prkcg, Boc, Ipcef1, Sema6c, Shc2, Ccdc163, Rskr,
Hvcn1, Lama3, Fjx1, Mef2c, Mmp19, Hivep3, Tspan11, Pcsk1n, Casp8ap2, Ankdd1b, Bmp6, Ccl2, Srcin1, Ccdc136, Magi3, Podxl2, Rev3l, Acp6, Ctnnal1, Dcdc2b, St8sia2, Sorl1, Limd1, Zfhx4, Rtn1,
Grb14, Adrb2, Il17rd, Ubash3b, Rhoj, Ankle1, Rhbdl1, Kif26a, Draxin, Vwf, Abca1, Hells, Fam161a, Rab37, Mboat1, Pygm, Dhrs3, Rgs20, Atoh8, Lama1, Clec18a, Drc4, Cd44, Hydin, Hspa12a,
Fsip2, Efhb, Wnk3, Rnf168, Fam131b, Synm, Dst, Dapk1, Fhod3, Tnfsf12, Zik1, Avil, Lrp4, Txlnb, Plekhg1, Arhgef26, Gins1, Pcdha7, Trim66, Pcdhb17, Nceh1, Plxna4, Fam43a, Chrna5, Lratd1,
Rlbp1, Spata13, Cert1, Baz2b, Gem, Syt14, Cpeb2, Pdzd4, Adam32, Ltb4r2, Ramp3, Dct, Akap12, Fbn2, Ciita, Cldn6, Rap1gap2, Rmi2, Cdc42ep4, Ccz1, Muc4, B3galt5, Agpat5, Ksr1, Pcdhb15,
Rffl, Lratd2, Sorcs3, Atp1a4, Ptn, Prickle2, Tspear, Cntnap2, Prrt2, Ttpa, Ddx25, Cobl, Pcdhb4, Caly, Pyroxd2, Lyst, Cracr2b, Nyap1, Slc16a7, B3gnt5, Prtg, Spmap2l, Ttc32, Mdga1, Drd1,
Itsn1, Slc4a11, Syne2, Casq1, Phip, Smad9, Per3, Mcc, Erp27, Rbm44

Gene set: Genes Up-Regulated In HD Vs Normal APCs GSE105041
Study: GSE105041
